Gene set: Isoniazid-79 mg/kg in Water-Rat-Liver-3d
Species: Rattus norvegicus
Database: Enrichr library DrugMatrix
Set type: genes differentially expressed in rat or human cells and tissues after a compound
Resource: https://ntp.niehs.nih.gov/drugmatrix/

Up-regulated or higher (309):
Aadat, Abhd14b, Acox1, Acsl1, Adh4, Adtrp, Auh, Agt, Ak3, Akap4, Alas2, Aldh6a1, Amacr, Ang, Ankrd13c, Ap2m1, Apoa1, Apoa2, Apoa5, Apoc1, Araf, As3mt, Asgr1, Asgr2, Tat,
Atp5mf, Atp5pb, Atp6ap2, Atp6v1f, Avpr1a, Azgp1, Bach1, Bola1, Btg2, C17h6orf62-ps1, C1qb, C3, C4bpa, C4bpb, Calm2, Camsap2, Camta2, Capn6, Ccl6, Cd14, Cd302, Cd63, Cdc42, Cdk19, Cdo1,
Ceacam1, Cela1, Ces1c, Cfi, Chd7, Chpt1, Chst10, Clta, Coa5, Comt, Cpq, Cpt1a, Cr1l, Cth, Ctsc, Ctsh, Ctsl, Cuta, Cxcl1, Cyb5a, Cyp17a1, Cyp1a2, Cyp2c11, Cyp2c6, Cyp2e1,
Cyp2j3, Cyp3a23-3a1, Cyp8b1, Dao, Dcph1, Decr1, Depp1, Dhtkd1, Dnase1l3, Uox, Dpyd, Dstn, Ebp, Echs1, Eci3, Eef2, Egfr, Ei24, Emc3, Enc1, Etfb, F10, F5, Fabp1, Fabp7,
Fah, Fbp1, Fcgrt, Fetub, Fgb, Fh, Fkbp1a, Fmo1, Fmo3, Fmo5, Fos, Foxa3, Fth1, G6pc1, Gatm, Gch1, Gchfr, Gdf15, Gjb1, Grpel1, Gsta2, Gstm1, Gstp1, Gstt3, Hacl1,
Hadh, Hal, Hectd1, Herpud1, Hibadh, HIST1H4B, Hmgb1, Hp, Hrg, Hsd17b10, Hsd17b2, Hsd17b6, Hypk, Icam1, Id2, Idi1, Insig2, Itih3, Ivns1abp, Jtb, Jun, Kat2b, Kctd6, Kdelr2, Kdm5b,
Kmt2b, Kynu, Lamp2, Lamtor2, Lipc, LOC679725, Lrpprc, Lyve1, Mat1a, Mfsd2a, Mgst1, Mpc1, Mrpl43, Mrpl9, Mtarc1, Mterf4, Mtpn, Mtss1, Ndfip1, Ndufb10, Ndufs2, Ndufs6, Nipsnap3a, Nlrp6, Nme2,
Nop53, Npm1, Nr0b2, Nrbp2, Nudt4, Osbpl9, Osgin1, Otc, Pabir1, Pbld1, Pck1, Pdcd6, Pex5, Pgcka1, Pgrmc1, Pigr, Plbd2, Plekhb1, Plg, Plpp3, Pnpla2, Pnrc1, Pold4, Polr2i, Pon2,
Pop5, Popdc2, Ppp1r14a, Ppp4r3a, Prdx1, Prdx4, Prodh1, Prph, Psma2, Psma6, Psmb4, Psme1, Psmg1, Ptpn12, Pttg1ip, Pxmp4, Rab29, Rack1, Rapgef4, Rbbp7, Rcl1, Rdh16, Retreg1, Retsat, RGD1561181,
RGD1564906, Rida, Rnase4, Rnf130, Rnf139, Rnls, Rpl10, Rpl29, Rpl32, Rpl35a, Rps10, Rps17, Rps3a, Rps5, Rps6, Rps7-ps20, Rps8, Rpsa, Sar1b, Sdc2, Sds, Selenof, Selenoi, Selenow, Serpina10,
Serpina3m, Serpina3n, Serping1, Sirt5, Slc10a1, Slc27a2, Smad5, Smox, Snrnp25, Snrpel1, Snx24, Sod1, Son, Spp2, Srd5a2, Srsf5, Stard10, Stat3, Stmp1, Stradb, Stt3b, Sub1, Sult1a1, SULT1C1, Sult2a1,
Swi5, Tgoln2, Thada, Tmbim6, Tmem150a, Tmem176a, Tmem256, Tmem50a, Tmem97, Tnfsf12, Tob2, Tpsb2, Tpt1, Tspan12, Txndc15, Txnip, Ube2b, Ugt2b15, Unc5a, Upb1, Uqcrh, Use1, Vmp1, Vps51, Vtn,
Wbp1l, Wbp2, Xylb, Ybx1, Ypel3, Zeb1, Zfp36, Zfp36l1, Zfp638

Down-regulated or lower (291):
Aadac, Abat, Abcb11, Acadvl, Acat1, Acly, Acsl4, Actl6a, Adora3, Adss2, Agxt2, Ahcy, Akr1a1, Akr1d1, Alad, Alb, Apcs, Apoe, Apoo, Arap1, Arhgef19, Atp5f1a, Atp5mc1, Atp5mc3, Atp6v0b,
Atp6v1h, Baat, Babam1, Banf1, Bcas2, Bkgd, Bsg, C18h18orf32, C1qa, C1qc, C5h1orf50, Ca3, Cavin3, Cd1d1, Cd74, Cggbp1, Churc1, Clp1, Clpp, Clpx, Cmbl, Cops6, Cops9, Copz1, Cox7a2l,
Cp, Cpb2, Cpeb4, Cpn1, Creld2, Csad, Csrp1, Cxcl12, Cyp2a2, Cyp2c22, Cyp3a18, Cyp4f6, Dars1, Ddc, Dlat, Dmgdh, Dnajc15, Dnpep, Dus1l, Eef1b2, Ehhadh, Eif2s1, Eif4g2, Eif5, Emc2,
Emc6, Ephx1, Ephx2, Esd, Exosc7, Fads1, Fads2, Fahd2a, Fasn, Fbxo9, Fcna, Fkbp11, Foxa2, Ftcd, Furin, G0s2, Gadd45gip1, Gamt, Gars1, Gbe1, Gc, Gck, Gclc, Gdi2, Gfm1,
Glod5, Glul, Gnb1, Gnmt, Grhpr, Gspt1, Gsta3, Gucy1b2, Guk1, Gusb, Haao, Hadhb, Hao2, Hmgn1, Hpn, HSD3B, Hspa5, Hspb8, Hspe1, Iah1, Ilk, Immt, Inhbe, Isca2, Ivd,
Khk, Pnp, Kmo, Lamtor4, Lcat, Ldha, Ldhal1, Lgals3bp, Lman1, LOC120101643, LOC685548, Lrp1, Lrpap1, Mag, Mal2, Manba, Manf, Mbl1, Mcee, Me1, Mgat4b, Mgmt, Micos10, Mif, Mpnd,
Mpst, Mrfap1, Mrpl15, Mrpl16, Mrpl28, Mrpl30, Mrpl41, Mrps16, Mrps24, Mrps33, Mrps5, Mrps7, Msmo1, Mtch2, Mvk, Myh9, Naxe, Ndufa5, Ndufaf8, Ndufb11, Nfe2l2, Nlgn2, Nnt, Npc2, Nptxr,
Nr1h3, Nr1h4, Nrep, Nsdhl, Nsun2, Orm1, Os9, P4hb, Pah, Parp16, Pdia3, Pdia5, Pecr, Perp, Pfdn1, Pfkfb1, Pgk1, Phb2, Phlda3, Pitpnb, Pitrm1, Pkig, Pklr, Pmpca, Pmvk,
Pon1, Ppa1, Ppp1r3c, Prelid1, Psma5, Psmb10, Psmb3, Psmb7, Psmb9, Psmc2, Psmd13, Psmd4, Pts, Puf60, Rarres2, Rdh10, RGD1565157, RGD1565889, Rpl23, Rpl39, Rps11, Rps15, Rps19, Rps20, Rrbp1,
RT1-Da, Samm50, Scp2, Sdf2l1, Sdhb, Sdhd, Sec11a, Sec22b, Sec23b, Selenbp1, Selenop, Serp1, Serpina3c, Serpind1, Sf3b2, Shfl, Shmt2, Sigmar1, Slc22a18, Slc25a10, Slc38a3, Slco2b1, Smim14, Snw1, Snx5,
Spcs3, Srd5a1, Ssr2, St3gal6, Stac3, Suclg1, Tacr1, Tagln2, Tars1, Tbca, Tcp1, Tfrc, Tmed10, Tmed2, Tmed7, Tmed9, Tmem205, Tmpo, Tnfrsf9, Trap1, Tsc22d1, Tsku, Tst, Ttc13, Tubb4b,
Txn1, Ube2l6, Ubqln1, Ugp2, UGT1A6, Unc50, Urah, Uso1, Usp5, Vdac2, Vdac3, Vkorc1, Wdr83os, Wfdc2, Yipf1, Zfand6
